# Berberine (chloride hydrate)_PANC-1

Organism: Homo sapiens
Source: Harmonizome dataset Tahoe Therapeutics Tahoe 100M Perturbation Atlas
Set type: drug perturbation
Association: gene-drug perturbation associations by differential expression of gene following drug perturbation
Measurement: gene expression by RNA-seq

Berberine (chloride hydrate) perturbation in PANC-1 cell line (Tahoe Therapeutics)

Increased expression (100):
- KCNMA1 (potassium calcium-activated channel subfamily M alpha 1)
- HSP90AB1 (heat shock protein 90 alpha family class B member 1)
- FNDC3B (fibronectin type III domain containing 3B)
- HSP90B1 (heat shock protein 90 beta family member 1)
- PABPC1 (poly(A) binding protein cytoplasmic 1)
- UACA (uveal autoantigen with coiled-coil domains and ankyrin repeats)
- APLP2 (amyloid beta precursor like protein 2)
- AKAP12 (A-kinase anchoring protein 12)
- ZCCHC7 (zinc finger CCHC-type containing 7)
- YBX1 (Y-box binding protein 1)
- NPM1 (nucleophosmin 1)
- ZFP36 (ZFP36 zinc finger CCCH-type)
- PLOD2 (procollagen-lysine,2-oxoglutarate 5-dioxygenase 2)
- INTS6 (integrator complex subunit 6)
- SMG1 (SMG1 nonsense mediated mRNA decay associated PI3K related kinase)
- P4HA1 (prolyl 4-hydroxylase subunit alpha 1)
- SUPT5H (SPT5 homolog, DSIF elongation factor subunit)
- ANKRD11 (ankyrin repeat domain 11)
- KTN1 (kinectin 1)
- FMNL2 (formin like 2)
- PCBP2 (poly(rC) binding protein 2)
- DST (dystonin)
- EIF4G2 (eukaryotic translation initiation factor 4 gamma 2)
- ZSWIM6 (zinc finger SWIM-type containing 6)
- HUWE1 (HECT, UBA and WWE domain containing E3 ubiquitin protein ligase 1)
- HSPA9 (heat shock protein family A (Hsp70) member 9)
- PDIA3 (protein disulfide isomerase family A member 3)
- FBL (fibrillarin rRNA 2'-O-methyltransferase)
- ZNF638 (zinc finger protein 638)
- CTBP2 (C-terminal binding protein 2)
- POTEF (POTE ankyrin domain family member F)
- ERO1A (endoplasmic reticulum oxidoreductase 1 alpha)
- AKT2 (AKT serine/threonine kinase 2)
- AKAP13 (A-kinase anchoring protein 13)
- BRD2 (bromodomain containing 2)
- HNRNPU (heterogeneous nuclear ribonucleoprotein U)
- NAV2 (neuron navigator 2)
- TRIO (trio Rho guanine nucleotide exchange factor)
- SET (SET nuclear proto-oncogene)
- HERC4 (HECT and RLD domain containing E3 ubiquitin protein ligase 4)
- TPM3 (tropomyosin 3)
- ZFAND3 (zinc finger AN1-type containing 3)
- HSP90AA1 (heat shock protein 90 alpha family class A member 1)
- ERBIN (erbb2 interacting protein)
- IGF2BP2 (insulin like growth factor 2 mRNA binding protein 2)
- PICALM (phosphatidylinositol binding clathrin assembly protein)
- HIVEP2 (HIVEP zinc finger 2)
- PKM (pyruvate kinase M1/2)
- JMJD1C (jumonji domain containing 1C)
- ARIH1 (ariadne RBR E3 ubiquitin protein ligase 1)
- SRRM2 (serine/arginine repetitive matrix 2)
- EEPD1 (endonuclease/exonuclease/phosphatase family domain containing 1)
- MYH9 (myosin heavy chain 9)
- PTK2 (protein tyrosine kinase 2)
- VEGFA (vascular endothelial growth factor A)
- DNAJC5 (DnaJ heat shock protein family (Hsp40) member C5)
- TANC2 (tetratricopeptide repeat, ankyrin repeat and coiled-coil containing 2)
- LUC7L3 (LUC7 like 3 pre-mRNA splicing factor)
- ARID4B (AT-rich interaction domain 4B)
- KMT2E (lysine methyltransferase 2E (inactive))
- PPP6R3 (protein phosphatase 6 regulatory subunit 3)
- EIF4G3 (eukaryotic translation initiation factor 4 gamma 3)
- UBAP2 (ubiquitin associated protein 2)
- SEPTIN9 (septin 9)
- CA8 (carbonic anhydrase 8 (inactive))
- CCDC88A (coiled-coil and HOOK domain protein 88A)
- HNRNPC (heterogeneous nuclear ribonucleoprotein C)
- PDIA6 (protein disulfide isomerase family A member 6)
- UTRN (utrophin)
- MORF4L2 (mortality factor 4 like 2)
- MSN (moesin)
- AHNAK (AHNAK nucleoprotein)
- KDM2A (lysine demethylase 2A)
- FXR1 (FMR1 autosomal homolog 1)
- RERE (arginine-glutamic acid dipeptide repeats)
- HNRNPA2B1 (heterogeneous nuclear ribonucleoprotein A2/B1)
- AGAP1 (ArfGAP with GTPase domain, ankyrin repeat and PH domain 1)
- LDHA (lactate dehydrogenase A)
- ARID1B (AT-rich interaction domain 1B)
- PIK3R3 (phosphoinositide-3-kinase regulatory subunit 3)
- USP34 (ubiquitin specific peptidase 34)
- ANO6 (anoctamin 6)
- XPO1 (exportin 1)
- PACS1 (phosphofurin acidic cluster sorting protein 1)
- ABTB2 (ankyrin repeat and BTB domain containing 2)
- EIF4G1 (eukaryotic translation initiation factor 4 gamma 1)
- MBNL1 (muscleblind like splicing regulator 1)
- ADM (adrenomedullin)
- PTPRJ (protein tyrosine phosphatase receptor type J)
- FTH1 (ferritin heavy chain 1)
- PTEN (phosphatase and tensin homolog)
- SPAG9 (sperm associated antigen 9)
- GOLGA4 (golgin A4)
- NOTCH2 (notch receptor 2)
- WNK1 (WNK lysine deficient protein kinase 1)
- HSPD1 (heat shock protein family D (Hsp60) member 1)
- QKI (QKI, KH domain containing RNA binding)
- GOLGB1 (golgin B1)
- UBR5 (ubiquitin protein ligase E3 component n-recognin 5)
- NRDC (nardilysin convertase)

Decreased expression (100):
- VIM (vimentin)
- CD44 (CD44 molecule (IN blood group))
- TM4SF1 (transmembrane 4 L six family member 1)
- TMSB10 (thymosin beta 10)
- ACTN4 (actinin alpha 4)
- SEMA4B (semaphorin 4B)
- ITGA2 (integrin subunit alpha 2)
- ACTG1 (actin gamma 1)
- VCL (vinculin)
- SCD (stearoyl-CoA desaturase)
- TMEM41B (transmembrane protein 41B)
- ARL6IP1 (ARL6 interacting reticulophagy regulator 1)
- SLC35F3 (solute carrier family 35 member F3)
- HSPA5 (heat shock protein family A (Hsp70) member 5)
- KLF6 (KLF transcription factor 6)
- PTMA (prothymosin alpha)
- ITGB1 (integrin subunit beta 1)
- BMAL2 (basic helix-loop-helix ARNT like 2)
- FHL2 (four and a half LIM domains 2)
- RPS24 (ribosomal protein S24)
- RTN4 (reticulon 4)
- MYL12A (myosin light chain 12A)
- TPT1 (tumor protein, translationally-controlled 1)
- MT2A (metallothionein 2A)
- GCNT2 (glucosaminyl (N-acetyl) transferase 2 (I blood group))
- WWTR1 (WW domain containing transcription regulator 1)
- PSMC4 (proteasome 26S subunit, ATPase 4)
- EGR1 (early growth response 1)
- ARHGAP29 (Rho GTPase activating protein 29)
- CARD18 (caspase recruitment domain family member 18)
- CD59 (CD59 molecule (CD59 blood group))
- PLEKHG2 (pleckstrin homology and RhoGEF domain containing G2)
- OSMR (oncostatin M receptor)
- RPS16 (ribosomal protein S16)
- RPL35A (ribosomal protein L35a)
- ANGPTL4 (angiopoietin like 4)
- DGKD (diacylglycerol kinase delta)
- NCEH1 (neutral cholesterol ester hydrolase 1)
- RPS21 (ribosomal protein S21)
- ITGB5 (integrin subunit beta 5)
- SLC16A3 (solute carrier family 16 member 3)
- SPRED2 (sprouty related EVH1 domain containing 2)
- EIF3K (eukaryotic translation initiation factor 3 subunit K)
- SMURF1 (SMAD specific E3 ubiquitin protein ligase 1)
- CDCP1 (CUB domain containing protein 1)
- RAP1B (RAP1B, member of RAS oncogene family)
- TMEM123 (transmembrane protein 123)
- AHNAK2 (AHNAK nucleoprotein 2)
- KLHL5 (kelch like family member 5)
- TUBB (tubulin beta class I)
- IL6ST (interleukin 6 cytokine family signal transducer)
- BIRC2 (baculoviral IAP repeat containing 2)
- ANXA2 (annexin A2)
- DDAH1 (dimethylarginine dimethylaminohydrolase 1)
- ERRFI1 (ERBB receptor feedback inhibitor 1)
- CTSD (cathepsin D)
- PTPRF (protein tyrosine phosphatase receptor type F)
- FAM3C (FAM3 metabolism regulating signaling molecule C)
- F2RL1 (F2R like trypsin receptor 1)
- SLC38A2 (solute carrier family 38 member 2)
- HNRNPL (heterogeneous nuclear ribonucleoprotein L)
- CAV1 (caveolin 1)
- RPL36A (ribosomal protein L36a)
- RPLP2 (ribosomal protein lateral stalk subunit P2)
- EGFR (epidermal growth factor receptor)
- DHX32 (DEAH-box helicase 32 (putative))
- TIMM50 (translocase of inner mitochondrial membrane 50)
- NPC1 (NPC intracellular cholesterol transporter 1)
- IER3 (immediate early response 3)
- RPL38 (ribosomal protein L38)
- NPAS2 (neuronal PAS domain protein 2)
- MYL12B (myosin light chain 12B)
- SLC4A7 (solute carrier family 4 member 7)
- ODF2L (outer dense fiber of sperm tails 2 like)
- RPS13 (ribosomal protein S13)
- SPRY4 (sprouty RTK signaling antagonist 4)
- BCL2L1 (BCL2 like 1)
- NFE2L2 (NFE2 like bZIP transcription factor 2)
- ERGIC1 (endoplasmic reticulum-golgi intermediate compartment 1)
- PYGB (glycogen phosphorylase B)
- PLAC8 (placenta associated 8)
- NUCKS1 (nuclear casein kinase and cyclin dependent kinase substrate 1)
- RPL12 (ribosomal protein L12)
- ATG7 (autophagy related 7)
- CAVIN1 (caveolae associated protein 1)
- CMSS1 (cms1 ribosomal small subunit homolog)
- ZNF217 (zinc finger protein 217)
- CTPS1 (CTP synthase 1)
- ARPC2 (actin related protein 2/3 complex subunit 2)
- AFAP1 (actin filament associated protein 1)
- SYTL2 (synaptotagmin like 2)
- HLA-B (major histocompatibility complex, class I, B)
- DDX50 (DExD-box helicase 50)
- TSG101 (tumor susceptibility 101)
- PRSS23 (serine protease 23)
- ZFAND6 (zinc finger AN1-type containing 6)
- CELF1 (CUGBP Elav-like family member 1)
- CLTA (clathrin light chain A)
- ZC3H12B (zinc finger CCCH-type containing 12B)
- VPS37B (VPS37B subunit of ESCRT-I)
